Organism: Mus musculus (genes given as human orthologs)
Source: Harmonizome dataset GEO Signatures of Differentially Expressed Genes for Gene Perturbations
Set type: gene perturbation
Association: gene-gene associations by differential expression of gene A following perturbation of gene B
Measurement: gene expression by microarray

Increased expression (190):
NUP133, ABCD4, HMGCS1, ANKRD2, FOXE1, PCNX2, CNNM1, ACTL9, LY6G5B, NUDT18, TP63, CNOT4, NXF3, TWIST2, ADAP1, MYOG, MBTD1, NXPH1, GSC, SPAG4, ZNF385A, SLITRK6, TUBA1B, IL17D, ZNF91,
GPR83, SUN3, IL10RA, ZNF382, CTSC, TEP1, PPP1CB, AIM2, PPME1, NCOA3, PCDH1, UBE2O, ADHFE1, PCMTD1, INPP5K, ZBTB33, DHRSX, FOXA1, PLCB2, ATP5PF, TTC1, NOP56, RNF181, CYP4F2, MYBL2,
GASK1A, TMCO5A, SLC6A7, EFNB3, CCNT1, SV2B, DNAJC19, NLRP14, SPEN, CRIP3, ADIPOR2, MYH8, CHRNG, RHEB, UPF1, MTMR1, SESN3, SETD2, GZF1, RGS19, NPM3, DNTTIP1, CCDC51, MARS1, SMG1,
ARHGEF18, SMYD5, ZBED3, KCNK13, MFAP3, SLC7A1, ACLY, PIGW, RELN, SLC35G6, SEMA4A, NINJ1, NSD1, GRB14, TSPAN8, SHC3, GAB2, ZNF628, TLCD1, TCERG1L, PHF5A, OSR2, ARL5B, BTBD16, DSG2,
DYNLT3, PKHD1L1, AKNAD1, WDR6, ANAPC5, NAB1, MUSTN1, KLHDC2, RAB11B, LYVE1, KLRB1, HSD17B12, PDPK1, LRPAP1, POLR2I, CRYBA1, COPE, TMPO, SLC5A7, SLITRK3, NOP2, FRMD6, PNOC, MARS2, PTGFRN,
CYP26B1, AK1, AGXT2, PPP1R2, WWOX, NECTIN4, VPS16, FSD1, JAG1, HNRNPLL, TSPAN7, GEMIN7, DAPK1, TMEM214, TRAPPC1, SF3B2, KBTBD3, SPI1, PHOSPHO2, SLC12A6, MSC, PACRG, CNIH4, THSD7B, CTSF,
CSTA, PC, NPR1, SQOR, PMS2, CDK2, SLC51A, RPS20, IL20RB, GRIK5, FH, REEP3, RPS27L, NKD1, SRPK3, MED30, MED29, GUK1, GATAD2B, CA9, USP24, NFS1, PTP4A2, LRRC47, OR9G4,
LYZL4, PRPF18, PICK1, HSCB, PLCB1, MLYCD, TTC3, RNF144A, TFDP1, CTPS2, FKBPL, RAB28, RFC4, CCDC169-SOHLH2, ACRV1

Decreased expression (279):
LOC101928761 GP1BB NALF1 CD47 SERPINF2 HTR1D CHGA CPA3 IMP4 PDE1A AP3B2 CADPS LRRC24 NRSN2 RAP1GAP2 GNRHR USP18 PRL MAP6 RESP18 PROKR1 NR6A1 IQSEC3 GTPBP2 BARX2
FUT2 STMN4 EIF4ENIF1 NDUFB8 COX10 ROCK1 FSTL1 TERF2 TGM4 TP53BP1 SLK TRHR GLG1 EGR2 CHGB TPRG1L ENKD1 TMEM45B POU5F1 POU2F2 LYPLA1 CORIN SLC2A4 TUBA1A LIAS
ESYT3 ACOX3 DRG2 GOT1L1 CELSR3 UGT8 DLGAP3 RBP4 CHD4 CHAT NT5E SYNDIG1L LGALS2 FBXL5 NUDT16L1 FCMR SEZ6L2 SNX3 MTMR14 GALNT10 SLC41A2 SMARCE1 ST8SIA3 MTUS1 ANKRD44
GABRG2 KCNA10 HP1BP3 NDUFB3 MADD IGSF1 RPS24 SVOP ADGRA1 POLR2K PKD1L3 KCNG4 GFRA4 NEUROG1 CPLX1 PPP4R1 RAB11FIP2 TPO STMN3 HDHD3 RPL27A GLS2 SELENOM CYP17A1 MAP3K6
SDF2 TBC1D12 DYNLRB1 PCDHB15 POLR1C RRAD NEFH IL21R YIF1A ETAA1 HMGCS2 RASD1 SCN8A DBT MYT1L MTNR1A CLEC4D PTPRB MYT1 NIPBL KLF2 MRPS24 GPC5 ZBP1 SYNJ2BP
FOS FOXQ1 TMEM91 ARPC1A DBR1 TGFBI SCG2 NOA1 LIF ELAPOR1 GPR27 FBXO45 VWC2L RIOK3 VDR CARTPT CSHL1 ESR1 PCSK1N GNB3 TUFM CCNQ SYCE2 CGA ALOX12B
ARHGAP20 OR4D10 KLHDC3 SMC5 DRD2 NUFIP1 SH3GL3 MRPL2 POU4F1 SLC25A33 LAMTOR4 ANGPTL3 SYT17 ELMOD1 YTHDC1 TSPAN17 ZFAND2A ZBTB41 PSMB6 SNCG NCK1 GNG4 NR5A1 SRSF6 MMP24
RAB40B THY1 CMTM7 BBS7 TMEM130 KLK3 LCMT1 BCAT1 SCGN RUNDC3A GHSR SLIT3 KCNK3 NAP1L5 WFIKKN2 RTP1 ZW10 NEUROD4 JADE2 PDXDC1 TPD52L2 ARG1 KRT86 LIN7B TRIAP1
PDE6C RLBP1 TFG HSF4 GLRA2 TESC GABRB1 CDC37L1 TUBA8 KLHL26 TMEM179 UPK3A SERP1 GAL CCAR1 MRPL36 CREB3 RSPRY1 ACVR1C L3MBTL2 ENPP2 CAPN8 PCSK2 RAPGEF6 SCG3
COL6A1 ASIC1 CHD5 TMEM117 SSTR1 MAPK8IP3 ADAM23 TRIM33 GNG3 GRB2 EXO1 AVIL RASGEF1C FSTL5 COLEC10 NCKAP1 ORC5 KL CHRNB2 IFT122 DOC2B TXNL4B ATP2B2 CSNK1G3 CHD8
GNB1 TSHB WDR33 FCHO1 TICAM1 HERPUD1 SLC7A14 TATDN1 RNF186 RAD23A H2AC15 P4HB NOXO1 TRIM35 SCCPDH AGAP2 GARS1 HDC CBR1 CCDC137 GPR137 GDAP1 CCKBR ZFHX4 HCRTR1
GPR158 LDLRAD2 CCL17 CYP27A1

Gene list: INSM1_Deficiency_GDS5066_272_mouse_Fetal pituitary glands from embryonic day 17.5
Study: GDS5066
Link: http://www.ncbi.nlm.nih.gov/geo/query/acc.cgi?acc=GDS5066
